A549 FLUOROURACIL 10UM 24H
Homo sapiens, Enrichr library Sciplex Drug Perturbation Signatures 2025

Set type: genes differentially expressed after treatment with a drug or compound
Resource: https://jaspar.elixir.no/

Up-regulated or higher (500):
CALD1, SLU7, BLOC1S2, GPX1, SULF2, MRPS23, RHCG, FADS2, PRNP, PTPN11, SOCS4, FBXO22, SDHA, TNFRSF10B, ALCAM, DEAF1, PDCD6IP, TIGAR, IER2, MSI2, SSR2, IFT54, KPNA6, AK3, TTC17,
RHOC, MRPL17, YBX3, SARS2, CST3, TNS4, CAPNS1, UBL4A, HEXA, BAZ2A, ABTB3, UBC, AKR1C2, LUZP1, ZFAND5, NEMF, FAT1, CYP4F3, ANKRA2, RPS4X, TSPAN4, MAFK, EPRS1, SFPQ, SIRT2,
ARID1A, GAPDH, PSME4, RIC1, ITPRIPL2, ZZEF1, HDLBP, CHD8, CCNK, AKR1C3, TMTC3, PCM1, SPG7, TOPORS, SHC1, GPX2, TM4SF1, CMIP, S100A10, TPM2, PFN1, PLK2, CCNG1, DCBLD2, UBE2H,
PKM, PCCA, MIMS2, MICALL1, APOBEC3C, RAB10, METTL8, COX7A2, PRSS23, SRGN, MAP1B, ATRAID, CCAR1, CTSD, ITGB4, KDM5A, ATP6AP2, TOB1, ALDH3A1, WIPF2, PSMD2, PFKP, PPP4R3A, FGFR1, KDM4B,
MORC4, RPL8, TP53I3, EP300, CPNE8, ADI1, PRPF40A, VPS72, GLS2, ZNF654, AFF1, SYNE1, PPP2CB, E2F7, PRAG1, NRBP1, RPS6KA5, ABCB9, ELF3, CYP24A1, CLU, ZBTB38, BTBD10, SYNM, ITGA2,
EIF4G2, PLEKHM2, ATRX, SLC35E3, CHD9, WWC1, JAK1, GOLGA2, ASTN2, RPS5, UBASH3B, PTBP3, CYB5B, LGALS3BP, TAX1BP1, MKLN1, ZNF281, SF3A3, EFNA5, CEACAM1, CCND3, BCL2L1, LRP10, PNKD, TNFRSF10A,
TNFAIP2, COX6A1, COL4A5, SYT1, GSK3B, DUSP14, DSC3, YY1, TSPAN14, FAM107B, YWHAB, EIF3I, CFLAR, CSNK1A1, PLCD3, ID3, RDX, SNX17, POLH, CEMIP2, TGOLN2, ANKRD1, TRAF4, NRG1, AKR1B1,
HIPK3, ITM2B, SLC30A1, UBA1, TNFRSF12A, RRM2B, SERTAD1, ARL8B, WDR1, CSNK1G1, CALCOCO1, EHD1, ZMAT3, PA2G4, STON2, OST4, IER3, SEC23B, DPYSL4, CDC42, TRIP12, GOLGB1, NTN1, AXL, CHKA,
CYFIP2, SLC3A2, DST, AKR1B10, HSPA4L, SESN2, CEBPZOS, PANK2, ABCA12, C1D, PLXNB2, TTYH3, RNF19B, TMEM127, NAE1, ARHGAP12, MYOF, ZNF385A, PHACTR4, ASCC3, CLN8, PROCR, CAPN1, PTGS2, MINK1,
SMAD3, KDM7A, DDIT3, BMPR2, LMNA, FBXO32, EIF2AK4, AIFM1, TNFRSF10D, PACSIN2, PCNA, TCP11L1, HIBCH, IGF2R, NOPCHAP1, DRAXIN, ALG8, ACBD5, RBMS1, PTAFR, ZBTB43, MARK2, CALR, SCD, RPL19,
OAZ1, RPL4, BLTP1, RPS24, ATP8B1, POLR1A, CLTC, ALDH3B1, AKAP10, KRT81, S100A6, AREG, EIF5B, TM7SF3, ZC3H3, ZNF655, APP, RPS27L, MGME1, CNOT1, DSPP, KDM6A, HSD17B12, CEACAM6, FDXR,
SLFN5, RAP2B, ANK1, SFTPA2, SCAF1, GDF15, DDB2, KRT18, AEN, FOSL1, SUSD6, STAT3, GNG12, CADM1, HADHB, NR3C1, IQGAP1, PGAP1, FLII, CRIM1, SACK1H, S100A4, ESYT2, POLR2L, ZNHIT1,
PHLDA3, PPFIBP1, MARCHF6, POLDIP3, MDM2, BTG2, CDKL5, KRT8, RGS20, CMBL, SLC52A1, PTMS, LYNX1, ATF3, RNF103-CHMP3, VCF1, ZBTB4, REXO2, SLC2A1, MAST4, ANXA13, UQCRC1, RPS14, RPS19, IKBIP,
CIC, NFAT5, MAPKBP1, TKT, TUT7, POTEF, XPR1, BIN3, STK17A, ZFYVE1, RETSAT, TSG101, CEP85L, DGKA, RPL29, BHLHE40, CAPN2, VPS13C, PFKFB4, PHPT1, ATP2A2, KIF3B, HSPH1, CA12, GSTP1,
FBN2, BAX, ORMDL2, DOP1A, SON, RPS3, CUEDC1, LY6E, PPME1, CDPF1, GPRC5A, NIPBL, MFGE8, CDK12, DUSP5, CALM1, TRIP11, TPR, PRDX4, DDX56, AKAP13, SOX4, NSD1, CSTF3, USP9X,
SLC38A1, PCNP, EIF5, PHF20L1, SYTL2, NME1, EPS8L2, KRT19, CAV1, CPEB4, ADGRG6, XPC, WNT7B, ERLEC1, BRMS1L, FBXL5, RACK1, GBE1, PTPRK, NONO, TRIB3, ILF3, PRDX1, NCKAP5, MICAL2,
ZNF37A, CARS1, ADRM1, DCAKD, SERINC1, GPC1, GADD45A, SERPINE2, SLC38A2, AMOTL1, ERC2, BTG1, RPLP0, GDE1, PTPRM, SPECC1, ACTN4, HKDC1, NHS, LOC112694756, PCNX1, TGFB2, AHNAK2, TNFAIP8, LITAF,
CASK, WDR26, MZF1, MAP2K4, RHOQ, USP7, FSTL4, TAF3, PTP4A1, PRG2, SIPA1L3, PRKX, HNRNPH1, SDC1, STAT4, NINJ1, CCNI, PPM1D, AKR1C1, PPP1R15A, MACF1, IGFBP4, IGFBP7, ITGA6, TRAM1,
TRIML2, AKIRIN1, COPA, TGFBR1, COXFA4, TMBIM6, REV3L, UBB, BBC3, SHROOM3, RND3, ABCA1, SEC61A1, CD44, SNRPB, DRAM1, ACER2, FRMD5, RNF217, KCTD1, NFATC3, WASF2, CD82, GOT2, GALE,
ZFYVE16, ORAI2, GGCX, SEMA3C, ARPC2, GOLGA4, TMEM131, ABCC2, LDHA, HSPB1, APLP1, TOP1, IGSF1, CES2, ZNFX1, HSP90AA1, EEA1, MLF2, H3-3B, ALDH7A1, SERPINE1, KITLG, SWAP70, SMG6, RPS16

Down-regulated or lower (498):
ABCC3, ABHD18, ABR, ACACA, ACTG1, ADCY9, ADGRA3, AGAP1, AGFG1, AGR2, AHI1, AKT3, ALDH1A1, ANKRD17, ANO6, ANP32B, ANXA4, AOPEP, AP2A2, AP3B1, APBB2, AQR, ARHGAP11B, ARHGAP17, ARHGAP24,
ARHGAP26, ARHGAP32, ARHGEF12, ARHGEF28, ARID2, ARID4B, ARIH1, ARRB1, ASAP2, ASPH, ASPM, ASXL1, ASXL2, ATAD2, ATAD5, ATE1, ATG10, ATIC, ATP2B1, ATP5F1E, ATRN, ATXN1, ATXN2, AUTS2, BABAM2,
BASP1, BAZ1A, BAZ1B, BCAS3, BICD1, BIRC6, BLTP3B, BMP6, BMPR1B, BRCA1, BRI3BP, BRIP1, CACNA1D, CACNA2D1, CAMK1D, CAMK2D, CAMKMT, CBFB, CCDC138, CCDC57, CCT4, CDC25C, CDC42EP4, CDK13, CENPF,
CENPV, CEP112, CEP128, CHPT1, CKAP4, CLASP2, CLASRP, CLIP2, CLSPN, CMTM8, CNKSR3, CNTN1, CPPED1, CRADD, CREB1, CSGALNACT1, CTBP2, CTDSPL, CTNNA1, CUL4A, CUX1, CYRIB, DENND5B, DHDDS, DIAPH2,
DIAPH3, DIS3L2, DLGAP3, DNAJC11, DNM1, DNM2, DNMT1, DOCK10, DOCK5, DYM, EEF2K, EGLN1, EHBP1, EIF2AK2, EIF4G3, ELF2, EML4, EPB41, EPB41L1, EPB41L4A, ETV6, EVI5, EXT1, EYA4, EZH2,
EZR, FAF1, FAF2, FAM222B, FANCA, FANCC, FANCI, FBXL17, FBXL20, FCGBP, FGD6, FGG, FHIT, FLNB, FN1, FNBP4, FOXP1, FRMD3, FTL, GABRB3, GATAD2B, GCLC, GEN1, GFPT1, GLG1,
GLI2, GLIS3, GMDS, GNPDA1, GOLM1, GON4L, GPATCH8, GPC6, GPCPD1, GPRIN3, GRAMD1A, GRB2, GRID1, GSE1, GSR, GTF2IRD1, GULP1, HACD2, HECTD4, HECW1, HELLS, HGD, HIF1A, HIP1, HNRNPC,
HNRNPD, HSPA8, IGF2BP3, IGSF11, IL15, IMMP2L, INPP4B, INTS10, IPO7, IRS2, JARID2, JMJD1C, KANSL1, KCNT2, KDELR1, KHDRBS1, KIAA0232, KIAA0319L, KIAA1549, KIAA1958, KIF13B, KIF14, KIF18B, KIF4A, KLHDC10,
KNTC1, KYNU, LARGE1, LARP1, LGR4, LHFPL2, LIMCH1, LLGL2, LPAR1, LPGAT1, LPIN2, LPP, LRBA, LRP5, LRRFIP1, LRRFIP2, LUC7L3, LYN, MACROD2, MAML3, MAP3K14, MAP3K2, MAP3K20, MAP3K5, MAP4,
MAP7, MAPK1, MAPK8, MAPKAP1, MCM8, MCU, MED13, MED13L, MEGF8, MEGF9, MEIS2, MELK, METAP2, MGLL, MGST1, MIA2, MICU1, MIPOL1, MIS18BP1, MKI67, MLPH, MLXIP, MORF4L1, MPHOSPH9, MPRIP,
MSH2, MTUS1, MUC5AC, MYADM, MYO10, MYO19, MYO1E, MYO9A, NAP1L1, NBEA, NBEAL1, NCAPD2, NCAPG2, NCOA1, NCOA2, NCOA3, NCOR2, NECTIN2, NEO1, NF1, NFATC2IP, NFE2L2, NFIA, NHSL1, NINL,
NLK, NLN, NPAS2, NR6A1, NRDC, NRP1, NSD2, NSD3, NSMCE2, NTRK3, NUMB, OSBPL10, P4HA1, PACS1, PAFAH1B1, PARD3, PARD3B, PAWR, PBX1, PBX3, PCDH9, PCDHB16, PDE10A, PDE3A, PDE4B,
PDE4D, PDE7A, PDE7B, PDE8A, PDIA5, PDLIM5, PDS5A, PDSS2, PDXDC1, PEAK1, PHF21A, PHLPP1, PIGL, PIK3C2A, PIR, PLAUR, PLCB1, PLCB4, PLCH1, PLCXD3, PLD5, PLEKHA7, PLEKHH2, PMEPA1, POC1B,
POLA1, PPP2R5E, PPP6R3, PRKCA, PRKCE, PRKCI, PRKCSH, PROC, PRR12, PSD3, PTBP2, PTGES3, PTGR1, PTK2, PTPN12, PTPRA, PTPRG, PTPRJ, PUS7, R3HDM1, R3HDM2, RAB6A, RABGAP1L, RAD51B, RALY,
RANBP17, RAP1B, RARRES1, RASAL2, RASSF3, RBFOX3, RBL1, RBM6, RCOR1, REL, RHEB, RHOBTB1, RHOBTB3, RHPN2, RILPL1, RNASE12, RNF115, RNF213, RORA, RPH3AL, RPL10A, RPL12, RPL13A, RPLP1, RPS17,
RPS6, RPS6KA3, RPS6KB1, RPS7, RPS8, RPSA, RPTOR, SBF2, SBNO1, SCAI, SCN9A, SEC11A, SECISBP2L, SEPTIN10, SEPTIN9, SERBP1, SESTD1, SETBP1, SETD2, SETD5, SH3D19, SH3RF2, SHANK2, SHLD1, SHLD2,
SHMT1, SIK3, SLC12A2, SLC20A2, SLC22A3, SLC23A1, SLC2A13, SLC35F3, SLC39A11, SLC7A5, SLC9A7, SLCO3A1, SMAD2, SMARCC1, SMC1A, SMIM14, SMIM44, SMYD3, SND1, SNRPA, SOAT1, SOS1, SPATS2, SPIDR, SPPL2A,
SRPK2, ST6GAL2, STAT5B, STIL, STK24, SUPT16H, SYNRG, TACC2, TAF15, TAF2, TBC1D8, TBL1X, TBL1XR1, TCF12, TCF7L2, TEAD1, TFDP2, THADA, THSD4, THSD7A, TMCC1, TMEM135, TMOD3, TMPRSS4, TMTC2,
TNFRSF1A, TNRC18, TNRC6B, TNS3, TOP2A, TOP6BL, TP53, TPD52, TPM4, TRAF3, TRAPPC9, TRIO, TTC28, TUBA1C, TUBB, TYW1, UBE2D2, UBE2E2, UBE2G1, UBE2K, UBE2R2, UBE3C, USP3, USP34, VIM,
VMP1, VPS13A, VTI1A, WDPCP, WDR62, WDR70, WWOX, WWP1, WWTR1, XIAP, XPO1, YIPF4, YWHAE, YWHAG, YWHAQ, YWHAZ, ZBTB20, ZCCHC7, ZFAND3, ZNF148, ZNF609, ZNF618, ZNRF3
